Organism: Homo sapiens
Source: Enrichr library LINCS L1000 Chem Pert
Set type: genes differentially expressed after treatment with a drug or compound
Resource: https://clue.io/

Up-regulated or higher (133):
- CLDN7 (claudin 7)
- MTMR7 (myotubularin related protein 7)
- CD55 (CD55 molecule (Cromer blood group))
- CCHCR1 (coiled-coil alpha-helical rod protein 1)
- HDC (histidine decarboxylase)
- FN1 (fibronectin 1)
- DNAI2 (dynein axonemal intermediate chain 2)
- IFNA2 (interferon alpha 2)
- NRG1 (neuregulin 1)
- CDC27 (cell division cycle 27)
- RBM15B (RNA binding motif protein 15B)
- ADH5 (alcohol dehydrogenase 5 (class III), chi polypeptide)
- UBE2C (ubiquitin conjugating enzyme E2 C)
- RNH1 (ribonuclease/angiogenin inhibitor 1)
- ACTG1 (actin gamma 1)
- ASRGL1 (asparaginase and isoaspartyl peptidase 1)
- DDX31 (DEAD-box helicase 31)
- JPT2 (Jupiter microtubule associated homolog 2)
- HEMK1 (HemK methyltransferase 1, mitochondrial release factors N(5)-glutamine)
- STXBP1 (syntaxin binding protein 1)
- NCR3 (natural cytotoxicity triggering receptor 3)
- ZWILCH (zwilch kinetochore protein)
- L1CAM (L1 cell adhesion molecule)
- WASHC3 (WASH complex subunit 3)
- AKT1 (AKT serine/threonine kinase 1)
- ARPC2 (actin related protein 2/3 complex subunit 2)
- GPR22 (G protein-coupled receptor 22)
- IL13RA1 (interleukin 13 receptor subunit alpha 1)
- BEX4 (brain expressed X-linked 4)
- ATG3 (autophagy related 3)
- MAP2K2 (mitogen-activated protein kinase kinase 2)
- KBTBD2 (kelch repeat and BTB domain containing 2)
- LOXL1 (lysyl oxidase like 1)
- NBR1 (NBR1 autophagy cargo receptor)
- CDHR1 (cadherin related family member 1)
- APEH (acylaminoacyl-peptide hydrolase)
- ENDOU (endonuclease, poly(U) specific)
- FERMT2 (FERM domain containing kindlin 2)
- CLINT1 (clathrin interactor 1)
- CCL25 (C-C motif chemokine ligand 25)
- ATP6V1E1 (ATPase H+ transporting V1 subunit E1)
- NOSIP (nitric oxide synthase interacting protein)
- CASKIN2 (CASK interacting protein 2)
- CCDC106 (coiled-coil domain containing 106)
- ESR1 (estrogen receptor 1)
- ZNHIT3 (zinc finger HIT-type containing 3)
- CASP1 (caspase 1)
- ZSWIM1 (zinc finger SWIM-type containing 1)
- ACAA2 (acetyl-CoA acyltransferase 2)
- TMEM161A (transmembrane protein 161A)
- RAB11FIP2 (RAB11 family interacting protein 2)
- AP2S1 (adaptor related protein complex 2 subunit sigma 1)
- ICA1 (islet cell autoantigen 1)
- ADCY2 (adenylate cyclase 2)
- ATP2B1 (ATPase plasma membrane Ca2+ transporting 1)
- GUF1 (GTP binding elongation factor GUF1)
- INTS3 (integrator complex subunit 3)
- CLEC7A (C-type lectin domain containing 7A)
- INHBE (inhibin subunit beta E)
- IL17RC (interleukin 17 receptor C)
- HBB (hemoglobin subunit beta)
- CDC14A (cell division cycle 14A)
- FBXL12 (F-box and leucine rich repeat protein 12)
- EIF5A (eukaryotic translation initiation factor 5A)
- EIF6 (eukaryotic translation initiation factor 6)
- GZMA (granzyme A)
- CDC14B (cell division cycle 14B)
- AMDHD2 (amidohydrolase domain containing 2)
- ERLIN1 (ER lipid raft associated 1)
- APOE (apolipoprotein E)
- CD7 (CD7 molecule)
- ARIH2 (ariadne RBR E3 ubiquitin protein ligase 2)
- TBXA2R (thromboxane A2 receptor)
- TM4SF1 (transmembrane 4 L six family member 1)
- PNMA2 (PNMA family member 2)
- DCAF11 (DDB1 and CUL4 associated factor 11)
- C5 (complement C5)
- EIF2S1 (eukaryotic translation initiation factor 2 subunit alpha)
- HTT (huntingtin)
- MNAT1 (MNAT1 component of CDK activating kinase)
- TBC1D1 (TBC1 domain family member 1)
- HLTF (helicase like transcription factor)
- LRRC14 (leucine rich repeat containing 14)
- HAVCR1 (hepatitis A virus cellular receptor 1)
- AQP1 (aquaporin 1 (Colton blood group))
- CAPG (capping actin protein, gelsolin like)
- LOXL2 (lysyl oxidase like 2)
- PLEKHH3 (pleckstrin homology, MyTH4 and FERM domain containing H3)
- CTF1 (cardiotrophin 1)
- ABI2 (abl interactor 2)
- RENBP (renin binding protein)
- ARSD (arylsulfatase D)
- ARL4A (ARF like GTPase 4A)
- UBQLN2 (ubiquilin 2)
- DICER1 (dicer 1, ribonuclease III)
- ARHGAP33 (Rho GTPase activating protein 33)
- DDB2 (damage specific DNA binding protein 2)
- APMAP (adipocyte plasma membrane associated protein)
- MARS1 (methionyl-tRNA synthetase 1)
- DYRK1B (dual specificity tyrosine phosphorylation regulated kinase 1B)
- ASB4 (ankyrin repeat and SOCS box containing 4)
- MTERF4 (mitochondrial transcription termination factor 4)
- VWA7 (von Willebrand factor A domain containing 7)
- CARMIL1 (capping protein regulator and myosin 1 linker 1)
- NPAT (nuclear protein, coactivator of histone transcription)
- DTNA (dystrobrevin alpha)
- TMEM230 (transmembrane protein 230)
- BET1 (Bet1 golgi vesicular membrane trafficking protein)
- NR4A1 (nuclear receptor subfamily 4 group A member 1)
- ENC1 (ectodermal-neural cortex 1)
- LSM14A (LSM14A mRNA processing body assembly factor)
- CPS1-IT1 (CPS1 intronic transcript 1)
- DTL (denticleless E3 ubiquitin protein ligase adapter)
- TMEM97 (transmembrane protein 97)
- CCL18 (C-C motif chemokine ligand 18)
- TCERG1 (transcription elongation regulator 1)
- CDC45 (cell division cycle 45)
- HLA-DRA (major histocompatibility complex, class II, DR alpha)
- CNOT6 (CCR4-NOT transcription complex subunit 6)
- ATP6V1C1 (ATPase H+ transporting V1 subunit C1)
- EDEM3 (ER degradation enhancing alpha-mannosidase like protein 3)
- ELAVL2 (ELAV like RNA binding protein 2)
- EAF2 (ELL associated factor 2)
- MEIS3P1 (Meis homeobox 3 pseudogene 1)
- PREPL (prolyl endopeptidase like)
- TM9SF3 (transmembrane 9 superfamily member 3)
- ARID5B (AT-rich interaction domain 5B)
- ARHGAP35 (Rho GTPase activating protein 35)
- HEBP1 (heme binding protein 1)
- PTK2B (protein tyrosine kinase 2 beta)
- AASS (aminoadipate-semialdehyde synthase)
- NALF1 (NALCN channel auxiliary factor 1)
- SLC27A3 (solute carrier family 27 member 3)

Down-regulated or lower (41):
- TP53BP2 (tumor protein p53 binding protein 2)
- GPRASP3 (G protein-coupled receptor associated sorting protein family member 3)
- CNDP2 (carnosine dipeptidase 2)
- HOXD11 (homeobox D11)
- HROB (homologous recombination factor with OB-fold)
- DDX3X (DEAD-box helicase 3 X-linked)
- GM2A (ganglioside GM2 activator)
- SSUH2 (ssu-2 homolog)
- DAG1 (dystroglycan 1)
- DDR2 (discoidin domain receptor tyrosine kinase 2)
- HBS1L (HBS1 like translational GTPase)
- MAPKAPK2 (MAPK activated protein kinase 2)
- MAPKBP1 (mitogen-activated protein kinase binding protein 1)
- CLPP (caseinolytic mitochondrial matrix peptidase proteolytic subunit)
- HIF1A (hypoxia inducible factor 1 subunit alpha)
- OXCT1 (3-oxoacid CoA-transferase 1)
- ABHD5 (abhydrolase domain containing 5, lysophosphatidic acid acyltransferase)
- RBM6 (RNA binding motif protein 6)
- GATA3 (GATA binding protein 3)
- BTF3P11 (basic transcription factor 3 pseudogene 11)
- NTRK2 (neurotrophic receptor tyrosine kinase 2)
- PAK6 (p21 (RAC1) activated kinase 6)
- RECK (reversion inducing cysteine rich protein with kazal motifs)
- PPP1R12B (protein phosphatase 1 regulatory subunit 12B)
- ACOT7 (acyl-CoA thioesterase 7)
- CDH2 (cadherin 2)
- HNRNPH2 (heterogeneous nuclear ribonucleoprotein H2)
- SEC61A2 (SEC61 translocon subunit alpha 2)
- KDSR (3-ketodihydrosphingosine reductase)
- ALDH4A1 (aldehyde dehydrogenase 4 family member A1)
- CRYZ (crystallin zeta)
- WSB1 (WD repeat and SOCS box containing 1)
- CYP1A1 (cytochrome P450 family 1 subfamily A member 1)
- IMPG1 (interphotoreceptor matrix proteoglycan 1)
- CDC42 (cell division cycle 42)
- ACHE (acetylcholinesterase (Yt blood group))
- BMAL1 (basic helix-loop-helix ARNT like 1)
- NUS1P3 (NUS1 pseudogene 3)
- FHL1 (four and a half LIM domains 1)
- EXO5 (exonuclease 5)
- ASGR2 (asialoglycoprotein receptor 2)

Gene list: CPC006 LOVO 6H-(-)-gallocatechin gallate-88.8
